Organism: Homo sapiens
Source: Harmonizome dataset LINCS L1000 CMAP Chemical Perturbation Consensus Signatures
Set type: small molecule perturbation
Association: gene-small molecule associations by differential expression of gene following small molecule perturbation
Measurement: gene expression by L1000 assay

Increased expression (285):
MGST2, BTBD18, PPT1, EMP2, ASTN1, GRK4, ADORA3, SIGLEC1, ZBTB24, UBR7, CRELD2, VAMP8, SNX29, H4C1, R3HCC1L, GPR75, PCDHB1, FRMD4A, ACSF2, SCAF4, MYH15, JAKMIP2, PDIA6, ALDH3B2, RNASET2,
ARHGEF26, TSPO, PAFAH2, WIF1, CCT5, SEMA6D, TOX, LONRF3, SYNGR2, SLC16A6, SIGLEC7, CCDC28A, BTG2-DT, RPL31, TMEM243, KLRB1, DCLK2, SYK, GK3, MBTPS1, ATM, EZR, ERO1B, ITPR2, ZNF682,
GDAP1, ZNF208, TOB1, RPL23AP32, BTNL2, PTTG1IP, HERC2P3, ME1, GPC5, SSR2, DCT, POP5, CBFB, ADAT1, NUCB2, TRAF3IP3, NPY6RP, CCL23, MYBPC1, CADM3-AS1, CFAP44, ZNF10, ZNF695, RANBP17, MS4A6A,
DTNA, YWHAB, ZBED4, MFSD1, CHEK2, CD72, H3-3B, HLA-DQA1, LIMCH1, FAM163A, EPRS1, SEMA3E, NAGA, CASQ1, PSME3IP1, CCDC7, FABP7, MYO9A, LGMN, FCF1, CRYBG1, ADGRG6, CEP55, KYNU, RCAN3,
DLX4, IL10RA, FIG4, ADAP2, NAIP, CNPY3, TSPYL1, CPM, C1QB, ARL6IP1, SCTR, CER1, CCDC82, GPATCH2, ACSBG1, CREB3L2, NACA, ZNF440, ASB4, CD55, SP140L, GDF11, BIRC3, KNTC1, PMEL,
ADCYAP1R1, SMPDL3B, SLC68A1, SLC46A3, MPL, MYEF2, CALCOCO2, OLR1, DAP, LMO2, PDK3, SEMA3A, KIF13A, TBX5, CHML, ART3, HLA-DQB2, NUDT13, KRT38, SEC63, CAPN3, DENND1B, NAA11, CBLL1, CD4,
PRPF4, TTN, SFMBT1, PTPRB, ASPHD1, EAF2, YTHDC2, OR2B2, SEC14L1P1, CLN3, RNASE6, DISC1, FCGBP, CARD9, SLC5A4, AMPD3, RPA4, TMEM59, NPHP1, BLM, ZNF222, ATXN2L, ASB7, ZNF331, IFNA21,
ACSM3, CYP2U1, CATSPERB, SEC23B, DHRS2, EGF, CNGA3, DOCK10, DAB2, UNC13B, NIPSNAP3B, DPP8, ZRSR2, PIP, SERPINI1, ADCY7, PTMA, C1orf21, CENPU, PADI2, TTC13, TBC1D30, KLF8, TYRP1, CD207,
SKIL, ALDH5A1, SERHL2, P3H2, TRIM36, APOD, RPL3L, SLC6A16, ATP1A2, H2BC15, PLEKHA8P1, SHTN1, TM6SF1, DRICH1, NME1, TNFRSF11A, FGF1, MON1B, HMGN2, CMA1, RBM47, SLCO1C1, ANOS1, B3GALT1, BPY2,
GJC1, TMEM255A, SEMA5A, PLSCR2, TMEM208, SRP14, FAM234B, STAB2, TMEM97, SMIM14, RYR3, GOLGA6A, MAOA, GNRH1, GALC, CCNK, NR4A3, MYBL1, GRIA1, NDUFA2, EBLN2, BCL2L13, MAP2K6, RASGRF1, M6PR,
GRIA4, NANS, ATP6V0E1, TAS2R8, GABRG3, AFF4, CD320, PTTG2, PPEF1, SLC16A10, CD86, ALOX15B, GPR18, TLR2, NAA16, PIGG, FYB1, HLA-DRB6, CYFIP1, CTNNAL1, PLP2, ZNF557, CD1A, ATP1B2, BTAF1,
FAT1, RAB11A, COX5B, MTRF1L, SPAG9, SUSD5, TMEM144, HLA-DMA, TRIM45, LAMA1

Decreased expression (290):
RPS15A, CCN4, COL5A1, RPS15, RPS14, FGF7, PAFAH1B1, H6PD, DHRS1, EMILIN1, DOK4, MSL1, COL16A1, COL3A1, ARHGAP35, ATP5F1D, RPS21, LRP6, CDH22, COL1A1, RPS3A, SHISAL1, EGFL7, TINAGL1, COL1A2,
HNF4A, PDGFRB, EDNRA, SMARCE1, FBXL2, GRK6, LRRC32, RAB23, ADAMTS2, CIC, RGS14, SREK1IP1, B4GALT2, CPN2, SPP1, ADA, F2, ESF1, ARHGAP6, AOPEP, UBE3C, GUCY1B1, SOX15, POFUT1, GPX7,
OSGIN1, ZDHHC18, POGLUT2, BAAT, LTA, CDO1, OPA3, RAB3IL1, A4GALT, SLC27A5, PLS1, GPR162, PEX14, SLC22A7, CTIF, F7, MMP12, NFE2, THY1, PLCB2, CCDC85B, VPS51, SPEF1, TM4SF20, EGFL6,
SULF1, SLC17A9, CDYL, OGDHL, SH3PXD2A, AKR1C2, NCOA3, LRRC47, MSC, VSTM4, ENC1, PRMT2IP, NID1, IRF9, MGAT3, B4GALT5, ERG, LUM, KCNQ1DN, STRN3, IDH3B, FSTL3, SUGCT, MAP2K2, CYP2D7,
EXOC2, JAG1, STRN4, SERPINA10, F11, ANP32B, EGLN2, VCAN, POLD2, KIF1C, CYP2W1, HSD11B1, LRP1, SCGN, CAMKK2, ARHGEF17, ZNF282, PHB2, MASP2, SOX12, APOC3, DES, STK11, RPS13, CCND1,
PAXIP1, ASGR1, PSD4, WSB1, SERPINC1, PTGIR, ATP1B1, SLC22A17, GPX2, AHSG, AOC3, HOXA1, ARL4D, SPON2, RAD23A, ATP8B2, CHPF2, IL26, MLXIPL, HOOK1, CYP3A4, TBXA2R, SLC35C1, CD248, CRHR1,
FKBP14, VTN, LRRC40, THBS1, C11orf24, NFKBIL1, WASL, ZC2HC1A, MAPKBP1, COL18A1, GFI1B, SF3B4, DCN, KRAS, PITPNM1, SMTN, SLC4A2, PCP4, APOBEC3F, CCDC9, PTGIS, RHOB, KRT6A, TNFAIP6, LMNB2,
SNAI2, WNT2B, SEMA6B, F9, CLIP3, SERPING1, KDELR1, ASPN, PTGES2, TPM4, ADRA2C, CPPED1, HR, CHD4, ZNF423, ADH1C, BATF3, ARHGEF1, GCGR, PXDC1, CLDN15, RPS6KB2, FASTK, PEAK1, PTMS,
NDUFV1, APOA1, PLEKHG3, CHRD, USF2, TMEM121, F12, NOTCH1, MFAP2, GNB5, TDO2, CES1, CDC42EP3, HTR1F, RPS6, DHX34, KCND3, CYP4F2, AKR1C1, POLH, NUP133, SULT2A1, ANGPT1, PRKD2, CYTH3,
TRIM17, TUT1, CCL16, KCNA10, CELP, LRFN4, CENPB, LY6G6D, NTF3, LAMA4, BMP1, LTBP1, CYP4F3, APOA2, PAPPA, MRPL4, BCL2L10, MAP1S, COL4A2, GPR35, MARK4, TTR, FAAP24, EXTL3, F5,
RASGRP2, CDK9, DDX54, VEGFB, NKX2-8, DIXDC1, GSDMD, LTBP4, C7, DFFB, MTTP, SENP3, PCDHGA10, TSC22D4, IKBKG, APOA4, ZNF444, TOMM40, GPSM2, MDFI, SPON1, HOXD9, POU3F4, OLFML1, APCS,
MORN1, MYL10, LSP1, INTS5, CBARP, NHERF2, THAP3, CCS, SMAD6, POLL, HLX, VPS72, NADSYN1, RNF31, MRPL12

Set: BRD-K65361030
